LJP005 HS578T 24H-AZD-6482-10
Homo sapiens, Enrichr library LINCS L1000 Chem Pert

Set type: genes differentially expressed after treatment with a drug or compound
Resource: https://clue.io/

Up-regulated or higher (63):
SMAD3 THAP11 EFEMP1 ATP9A SCD5 NRP1 LYZ MXRA5 COLEC12 ANK3 MDFIC ABCC3 SLC7A11 RALGDS LPAR6 MAN1A1 THBS2 ATXN1 SAT1 CD55 LDLR ARHGEF3 GATA6 VCAN SOX4
PAN2 SULF1 CALCRL MFAP5 SPOCK1 AMIGO2 SLC1A1 NBPF10 GRN FOXO4 IRS1 TOX3 WDR45 ATM HECA GUSBP3 OGT ASPN POSTN BTG2 RPL36AL CITED2 DUSP22 CTDSP2 ANKRD36B
EVI2A ETV1 COL11A1 ASMTL SLC14A1 LXN NOX4 TFF1 CCN2 CSGALNACT1 F2R ITGAV FBN1

Down-regulated or lower (64):
ADH5, BNIP3, BRCA1, CCNF, CDC25A, CDC45, CDC6, CDCA4, CENPU, CHD1L, CHEK2, CKS1B, CKS2, COPS7A, DDIT4, DNAJC9, DTL, ENO1, EZH2, FEN1, FOXM1, GALE, GINS1, GPM6B, IGHD,
IGHM, IGKV4-1, IGL, JCHAIN, KIFBP, LAPTM4B, LDHB, MAP7, MCM5, MELK, MYBL1, NCAPG2, NET1, NRG1, NUP85, PCNA, PELI1, PLK1, PUF60, RAD51AP1, RFC2, RFC3, RRM1, RRM2, SEH1L,
SLC16A3, SLPI, SPINK1, STIP1, TAGLN2, TDO2, TMEM176A, TMX2, TPD52, TYMS, UBE2C, UBE2S, USP1, ZWINT
